Organism: Homo sapiens
Source: Harmonizome dataset Tahoe Therapeutics Tahoe 100M Perturbation Atlas
Set type: drug perturbation
Association: gene-drug perturbation associations by differential expression of gene following drug perturbation
Measurement: gene expression by RNA-seq

Increased expression (100):
HSPA5, DTNA, ABTB2, FHIT, NFKB1, KIAA1217, GLS2, EXT1, ABL2, HIVEP2, PLEC, ELL2, FHIP1A, ZSWIM6, RYBP, DCBLD2, ARIH1, HSPA8, BIRC3, WWC1, UGDH, TRAF3, PPARD, SGMS2, MSN,
USP53, HSP90AA1, PPP1R13B, UBE2E2, ATP2B1, ST14, MGAT5, TAF1D, KIF21A, GPHN, PRAG1, SPSB1, JARID2, MACC1, TFRC, NUFIP2, ANKRD17, GPC6, SEC24A, BRD2, PRRC2C, XPO1, PPP1R15A, OTUD4, PALLD,
MDM2, FMNL2, MED13, HSP90AB1, LHFPL2, NEDD4L, RAB10, NR3C1, CHD1, TRIO, HNRNPA2B1, HNRNPC, ATP2A2, MYO10, NOCT, RUNX1, NPTN, EPS8, PRKCA, STAT3, DNAJC3, TNFRSF10B, HERC4, MEMO1, DAPP1,
SH3RF2, NAA15, CRYBG3, LYN, IL6ST, OCLN, C3orf52, DHX15, TJP1, EEF1A1, BAZ1A, TUFT1, RCOR1, GNPDA1, TRIM44, MNAT1, MAP4K4, SIPA1L1, NUP98, ELOVL5, OAS3, SEPTIN9, PPME1, KHDRBS3, TPD52

Decreased expression (100):
FTL FN1 GAPDH POTEF NDRG1 ACTG1 PTMA TMSB10 ASPH RPL35A S100A6 LMO7 TPT1 FBXO32 ERO1A TMSB4X LIMCH1 PGK1 ENO1 LPP IGFBP3 RPS23 NPEPPS GPRC5A EIF1
TPM4 RPS8 KRT7 LDHA RPL8 RPLP1 IFI27 RPLP2 YWHAZ IFITM3 MBOAT2 CSTB UBC RPS29 RPS3 MYO6 RACK1 RPL34 GRB10 WSB1 S100A10 RPL37 ANXA2 RPL23 RPS13
RPS19 RPL12 RPS27 ITCH BASP1 TM4SF1 RAD21 TOP2A GNAS KDM5B RPL11 RPL31 F3 SCD SOX4 RPS14 LOC112694756 TPI1 BZW1 PJA2 ITGA2 KLHL24 IFI6 VIM RPS27A
RPL32 ATP1B1 TOP1 RPL37A CD2AP LMAN1 ISG15 HLA-A PABPC1 IFITM1 UPP1 CALM2 BNIP3L RPL19 RPS17 ABCA1 HMGA1 ERRFI1 RPS16 SACK1A TMEM123 FAM162A RPS6 RPS25 SLC5A3

Gene set: Abemaciclib_NCI-H2347
Abemaciclib perturbation in NCI-H2347 cell line (Tahoe Therapeutics)
